Gene set: TTNPB
Species: Homo sapiens
Database: Enrichr library LINCS L1000 Chem Pert Consensus Sigs
Set type: genes differentially expressed after treatment with a drug or compound
Resource: https://maayanlab.cloud/sigcom-lincs/#/Download

Up-regulated or higher (247):
ABCG2, ACKR3, ADAM28, ADD3, ADRB2, AK4, ALDH1A3, ALOX5AP, ANO1, ANXA10, AP1S2, APOBEC3G, AQP1, AQP8, ARHGAP32, ARHGDIB, ARHGEF6, ARL14, ARL6IP1, ARPC1B, ATF3, ATP5MC2, AZIN1, B3GALNT1, BAMBI,
BBX, BCHE, BCL2A1, BCL3, BHLHE41, BIRC3, BNC2, BST2, BTG1, BTG2, C7, CA4, CAMK2N1, CCL20, CCNG1, CD74, CEACAM7, CFI, CHEK2, CIB1, CLC, CLCA4, CLDN5, COG7, CPM,
CRABP2, CRYBG1, CTSH, CTSS, CXCL8, CYBA, CYP4B1, DHRS2, DHRS3, DHRS9, DNAJB6, DUSP6, EFNB2, EIF3D, ELF3, ENC1, ERAP2, EYA2, FABP4, FAM107A, FBP1, FCGBP, FXYD3, GALNT12, GATA2,
GATA6, GATM, GDF15, GM2A, GOLPH3L, GPM6B, GPNMB, GPR137B, GPRC5B, GPX2, GUCY1B1, HERC5, HEXB, HEY1, HILPDA, HK2, HMGCS2, HMGN1, HOMER1, HOXA1, HOXA4, HOXA5, HOXB7, HPGD, HS3ST1,
HSD17B2, IFI16, IFI27, IFI44, IFI44L, IFIH1, IFIT1, IGFBP4, IGSF3, IQCK, IQGAP2, IRF1, ISG15, ITM2C, ITPR1, KDM3A, KIF14, KRT13, KRT19, KRT20, KYNU, LAMP5, LDB2, LGALS1, LGALS9,
LIMA1, LMO2, LXN, LY75, MAGED2, MAOA, MARCKSL1, MATN2, MCTP1, MDK, MECOM, MEIS2, METRN, MGLL, MGP, MLPH, MMD, MRPS16, MTUS1, MYLIP, NANOG, NCALD, NCOA3, NES, NME5,
NMI, NR2F6, NRIP1, NTRK2, OAS1, OAT, OGN, OPHN1, P2RX4, PABPC3, PAPSS2, PARP8, PBX1, PCTP, PDLIM1, PEX11A, PFKL, PHACTR1, PIR, PJA2, PLAAT4, PLAC8, PLAT, PLP1, PLPP2,
PLPP3, PLSCR1, PPARG, PRKAR2B, PRKCH, PROM1, PRPS2, PSCA, PSME1, PTGER4, PTGIS, PTN, QPRT, RAB11FIP1, RAB14, RAB15, RAB29, RABGAP1L, RAP2A, RARRES1, RBM47, RBP1, RFC5, RHOBTB3, RMND1,
RNASE1, RNF128, SAT1, SCNN1B, SCYL3, SDC4, SELE, SELENOW, SINHCAF, SKAP2, SLC2A10, SLC4A4, SMAD3, SNAP25, SORL1, SOX4, SPIN1, SPINK1, SRPX, SRPX2, STAP2, STAR, STOM, TCF21, TDRD7,
TENT5C, TFPI, TMEM100, TMPRSS4, TMT1A, TNFSF10, TNS3, TPBG, TRAF3IP2, TSPAN3, TXNIP, UGCG, UPK1B, UPK3B, USP46, VAMP8, VAT1, VILL, VSIG4, VWF, ZBTB10, ZBTB38

Down-regulated or lower (248):
ACSL1, ADGRE2, AGT, AHNAK2, AKT1, ANO10, ANPEP, APOA1, APOB, AQP3, ARG1, ARG2, ASNS, ASPN, AZGP1, BEX3, C1S, C2CD2, CADM1, CALD1, CALML3, CALML5, CAPN1, CBFA2T3, CCDC86,
CCL19, CCN2, CD320, CD44, CD55, CDK2AP1, CDSN, CEMIP, CFB, CHAC1, CHI3L1, COL15A1, COL18A1, COL3A1, COL9A2, COMP, COX7A1, CPB1, CPS1, CPVL, CRCT1, CRYAB, CXADR, CXCL13, CXCL14,
CXCL9, CYP26B1, DEGS1, DHCR7, DKK3, DRAP1, DSC1, DSG1, DSP, DUSP14, DYNC1LI1, ECHDC3, EIF5B, ELL2, ELOVL4, ELOVL5, ELP1, ENAH, FADS1, FADS2, FASN, FBLN2, FBXL12, FBXO2, FGA,
FGB, FILIP1L, FLG, FLNA, FMOD, FRZB, FST, GNA11, GNAI1, GNAS, GRB14, GRIA2, GSTA4, HEBP2, HLA-DQA1, HMGCS1, HMOX1, IDE, IDI1, IFITM3, IFRD2, IL11, IL18, IL1R2, INHBA,
IRS2, ITGA6, ITGB4, ITGBL1, ITPRID2, JAM3, KCNE4, KIF5B, KLC1, KLC2, KLF13, KLHL21, KLK5, KRT1, KRT14, KRT15, KRT16, KRT17, KRT2, KRT34, KRT6A, KRT6B, KRT7, KRT81, L1CAM,
LCE2B, LEF1, LGR5, LIPG, LPIN1, LRRC15, LSS, LTB, LUM, MAFB, MAN2A1, MAP7, ME1, MET, MFAP5, MICAL2, MICU2, MLLT11, MMP11, MMP3, MMP9, MNDA, MSMO1, MTCL1, NOD2,
NOP2, NQO2, NR3C1, NXN, ODC1, OGDH, ORM1, ORMDL2, OSBPL10, P4HTM, PCDH9, PCP4, PCSK6, PDGFC, PDLIM2, PDZK1IP1, PERP, PGGHG, PHLDA2, PIEZO1, PIK3C2A, PKP1, PLEC, PLS3, PNKP,
POLD2, POLR2L, PON3, POSTN, PPL, PTPN13, RAMP1, REG1A, REG1B, REG3A, RETREG1, REXO2, RHOD, ROCK2, RRS1, RUFY3, RXRA, S100A10, S100A14, S100A2, SCGB1D2, SCGB2A2, SERPINA1, SERPINB5, SERPINB7,
SERPING1, SH3BP4, SIK1, SIK3, SLC33A1, SLC39A14, SLC6A15, SLC7A1, SLCO3A1, SLCO4A1, SNED1, SOX9, SPOCK2, SPP1, SPRR2B, SPTSSA, SQLE, STAM, STAP1, STK10, TAGLN, TARDBP, TBL1X, TCF12, TFF3,
TGFB1I1, TGFBI, TIMP3, TLR4, TM4SF1, TM7SF2, TMEM158, TMEM41B, TNC, TNFRSF11B, TOB1, TRAPPC3, TRIB3, TSPAN4, TSPAN8, TTN, TTR, TXNDC9, WASHC4, WNK1, YBX3, YME1L1, ZEB1
